# CRCGN015_MCF10A.TP53.M_24H:E07

Organism: Homo sapiens
Source: Harmonizome dataset Carcinogenome Chemical Perturbation Carcinogenicity Signatures
Set type: small molecule perturbation
Association: gene-small molecule perturbation associations by differential expression of gene following small molecule perturbation
Measurement: gene expression by L1000 assay

methenamine 100.46 um perturbation at 24 h in MCF10A.TP53.M (Carcinogenome)

Increased expression (24):
- DNAJB2 (DnaJ heat shock protein family (Hsp40) member B2)
- ADAM10 (ADAM metallopeptidase domain 10)
- C2CD2 (C2 calcium dependent domain containing 2)
- DNAJB1 (DnaJ heat shock protein family (Hsp40) member B1)
- SNCA (synuclein alpha)
- ACAA1 (acetyl-CoA acyltransferase 1)
- GNA15 (G protein subunit alpha 15)
- RRS1 (regulator of ribosome synthesis 1)
- HBA1 (hemoglobin subunit alpha 1)
- HLA-DRA (major histocompatibility complex, class II, DR alpha)
- VAPB (VAMP associated protein B and C)
- NOSIP (nitric oxide synthase interacting protein)
- MTHFD1 (methylenetetrahydrofolate dehydrogenase, cyclohydrolase and formyltetrahydrofolate synthetase 1)
- MRPL17 (mitochondrial ribosomal protein L17)
- TIRAP (TIR domain containing adaptor protein)
- LACTB2 (lactamase beta 2)
- PTDSS1 (phosphatidylserine synthase 1)
- PORCN (porcupine O-acyltransferase)
- HLA-DRB1 (major histocompatibility complex, class II, DR beta 1)
- RBM7 (RNA binding motif protein 7)
- ENDOD1 (endonuclease domain containing 1)
- HJURP (Holliday junction recognition protein)
- TDP1 (tyrosyl-DNA phosphodiesterase 1)
- CTSV (cathepsin V)

Decreased expression (54):
- COG2 (component of oligomeric golgi complex 2)
- MSMO1 (methylsterol monooxygenase 1)
- HMGCS1 (3-hydroxy-3-methylglutaryl-CoA synthase 1)
- TUBB6 (tubulin beta 6 class V)
- TRAPPC3 (trafficking protein particle complex subunit 3)
- DSG2 (desmoglein 2)
- WDR70 (WD repeat domain 70)
- BASP1 (brain abundant membrane attached signal protein 1)
- STEEP1 (STING1 ER exit protein 1)
- PAIP1 (poly(A) binding protein interacting protein 1)
- SUPV3L1 (Suv3 like RNA helicase)
- MYO16 (myosin XVI)
- C4A (complement C4A (Chido/Rodgers blood group))
- TPH1 (tryptophan hydroxylase 1)
- TMEM267 (transmembrane protein 267)
- TGM4 (transglutaminase 4)
- SEL1L3 (SEL1L family member 3)
- POLI (DNA polymerase iota)
- RRAGC (Ras related GTP binding C)
- OGDH (oxoglutarate dehydrogenase)
- TMA16 (translation machinery associated 16 homolog)
- SF3A3 (splicing factor 3a subunit 3)
- BRIX1 (biogenesis of ribosomes BRX1)
- SOX9 (SRY-box transcription factor 9)
- TEX11 (testis expressed 11)
- RNF146 (ring finger protein 146)
- CLTCL1 (clathrin heavy chain like 1)
- SNX7 (sorting nexin 7)
- NEK11 (NIMA related kinase 11)
- ID4 (inhibitor of DNA binding 4)
- DROSHA (drosha ribonuclease III)
- TPSAB1 (tryptase alpha/beta 1)
- DKK2 (dickkopf Wnt signaling pathway inhibitor 2)
- SNAP29 (synaptosome associated protein 29)
- HLA-DOB (major histocompatibility complex, class II, DO beta)
- CSRP1 (cysteine and glycine rich protein 1)
- TMEM74B (transmembrane protein 74B)
- ICE1 (interactor of little elongation complex ELL subunit 1)
- GSTCD (glutathione S-transferase C-terminal domain containing)
- EPHB1 (EPH receptor B1)
- NEUROD1 (neuronal differentiation 1)
- TBC1D9 (TBC1 domain family member 9)
- ALDH7A1 (aldehyde dehydrogenase 7 family member A1)
- ZNF675 (zinc finger protein 675)
- EPB41L5 (erythrocyte membrane protein band 4.1 like 5)
- CYP51A1 (cytochrome P450 family 51 subfamily A member 1)
- CPE (carboxypeptidase E)
- MAOB (monoamine oxidase B)
- TCEAL2 (transcription elongation factor A like 2)
- ZMAT4 (zinc finger matrin-type 4)
- LSAMP (limbic system associated membrane protein)
- KIAA0319 (KIAA0319)
- GNG4 (G protein subunit gamma 4)
- MAP9 (microtubule associated protein 9)
